Set: foliosidine-4295
Species: Homo sapiens
Database: Harmonizome dataset CMAP Signatures of Differentially Expressed Genes for Small Molecules
Set type: small molecule perturbation
Association: gene-small molecule associations by differential expression of gene following small molecule perturbation
Measurement: gene expression by microarray

Increased expression (97):
NCALD, MAN1C1, PCM1, GPR135, RPS6KA6, PTPN22, ZC3H13, BUB1, STRA6, TRIM25, RRAGD, BGN, NKTR, RIF1, RPS4Y1, CBLIF, CD24, SEMA4F, HRG, ERAP1, PRB1, KRT86, SUGP1, GPNMB, DYNC1LI2,
CRH, DNMT3A, TRAV8-3, ACVR1B, ALDOB, CCDC40, GAD2, MILR1, GP2, TSC22D2, NCDN, OMG, RUBCNL, ZNF749, NTRK3, PDE4C, SLC7A9, CILP, ALDH1L1, HHLA1, UGT2B15, RPL3L, OXCT2, NDUFA2, PIK3CD,
RGS12, CSN2, SRF, COX6A2, MYT1, PKP4, OPRL1, KLHL18, CADM3, RND1, ZNF747, FEZ1, SFTPB, TMOD1, TIMELESS, RIMS1, RRP12, ESR2, CD1A, MCF2, NPTX2, KRT34, ADGRL3, CEACAM4, DRC3,
SPP1, MYCNOS, SCGN, ADAMTSL4, ITGB1, NPTX1, EXOSC2, SMG6, MS4A1, REEP2, ZNF235, ERN2, HP, PTGER1, MYL11, CST2, AGAP2, DLX2, BBC3, PPARA, GLRA3, CHST1

Decreased expression (97):
DNAL4, RAB3A, STX1A, KLF3, ZNF358, MUC3B, LRRC61, EN2, SMPD2, DPY19L1P1, RPA4, TUBA4B, CBX4, KDM5C, FAM53C, RBM42, CDIP1, USP20, PARP3, CALCOCO1, H3C7, GMPR, TRABD, ZNF76, PTPRU,
GBF1, LINC00260, ZYX, KLF13, CCDC85C, GALNT14, PCOLCE, RPRM, NPR3, ARSB, WHRN, BTBD2, SH3TC2, UNKL, PREX2, RELB, CDH7, ATF7IP2, MACO1, KIAA0319L, EN1, FGF23, CLEC16A, MAGEH1, APOL6,
SLC44A1, CBL, MXD3, SOX21, FBXO22, TPCN1, CCDC106, ASPSCR1, HROB, ZNF551, CLEC4E, NABP2, SYNGR3, TINAGL1, B3GNT4, POLL, KIAA0513, SETD1A, HP1BP3, CENPT, PALM, GDPD3, HLA-DMA, CBX8, POM121,
MAP1S, CCDC7, ZNF286A, SIRT6, B3GALT4, FSTL3, PLD3, MMP3, PRR15L, ARHGEF26, ZNF668, AXIN1, DNAAF11, WDR62, PRB3, CUZD1, BAHCC1, WNT10B, CEP170B, ODAD2, LRP3, TGFBI
